Set: pioglitazone-7506
Species: Homo sapiens
Database: Harmonizome dataset CMAP Signatures of Differentially Expressed Genes for Small Molecules
Set type: small molecule perturbation
Association: gene-small molecule associations by differential expression of gene following small molecule perturbation
Measurement: gene expression by microarray

Increased expression (99):
- HAUS5 (HAUS augmin like complex subunit 5)
- PLXNA3 (plexin A3)
- PEX7 (peroxisomal biogenesis factor 7)
- USB1 (U6 snRNA biogenesis phosphodiesterase 1)
- MYCL (MYCL proto-oncogene, bHLH transcription factor)
- SMAD4 (SMAD family member 4)
- CSF1R (colony stimulating factor 1 receptor)
- COPZ2 (coat protein complex I subunit zeta 2)
- SWAP70 (switching B cell complex subunit SWAP70)
- TNFRSF10C (TNF receptor superfamily member 10c)
- SLC48A1 (solute carrier family 48 member 1)
- IL1RAPL2 (interleukin 1 receptor accessory protein like 2)
- ARHGEF17 (Rho guanine nucleotide exchange factor 17)
- INE1 (inactivation escape 1)
- ZNF696 (zinc finger protein 696)
- ZNF442 (zinc finger protein 442)
- SOX9 (SRY-box transcription factor 9)
- KIF1A (kinesin family member 1A)
- ZDHHC14 (zDHHC palmitoyltransferase 14)
- GAS6 (growth arrest specific 6)
- HPS1 (HPS1 biogenesis of lysosomal organelles complex 3 subunit 1)
- ZNF76 (zinc finger protein 76)
- OBI1 (ORC ubiquitin ligase 1)
- OR7A10 (olfactory receptor family 7 subfamily A member 10)
- RNF122 (ring finger protein 122)
- TADA2A (transcriptional adaptor 2A)
- SEMA3F (semaphorin 3F)
- VASH2 (vasohibin 2)
- ZNF675 (zinc finger protein 675)
- TMEM231 (transmembrane protein 231)
- INPP4A (inositol polyphosphate-4-phosphatase type I A)
- BCAN (brevican)
- PTTG3P (pituitary tumor-transforming 3, pseudogene)
- SERPINA5 (serpin family A member 5)
- FGD1 (FYVE, RhoGEF and PH domain containing 1)
- NBR2 (neighbor of BRCA1 lncRNA 2)
- PIN4 (peptidylprolyl cis/trans isomerase, NIMA-interacting 4)
- SLC25A14 (solute carrier family 25 member 14)
- HNRNPH1 (heterogeneous nuclear ribonucleoprotein H1)
- GLRX3 (glutaredoxin 3)
- DNAH3 (dynein axonemal heavy chain 3)
- IL17RB (interleukin 17 receptor B)
- CHST7 (carbohydrate sulfotransferase 7)
- LINC03124 (long independently transcribed non-coding RNA 3124)
- DMPK (DM1 protein kinase)
- TNFRSF25 (TNF receptor superfamily member 25)
- KDELR3 (KDEL endoplasmic reticulum protein retention receptor 3)
- PPP1R14D (protein phosphatase 1 regulatory inhibitor subunit 14D)
- STMN1 (stathmin 1)
- ZNF174 (zinc finger protein 174)
- EHD2 (EH domain containing 2)
- ADARB1 (adenosine deaminase RNA specific B1)
- GADD45G (growth arrest and DNA damage inducible gamma)
- BRF2 (BRF2 general transcription factor IIIB subunit)
- MYL4 (myosin light chain 4)
- MRC2 (mannose receptor C-type 2)
- AP2A2 (adaptor related protein complex 2 subunit alpha 2)
- IRS2 (insulin receptor substrate 2)
- OR7E47P (olfactory receptor family 7 subfamily E member 47 pseudogene)
- DTNA (dystrobrevin alpha)
- MOCS1 (molybdenum cofactor synthesis 1)
- RPL23AP32 (ribosomal protein L23a pseudogene 32)
- ERN2 (endoplasmic reticulum to nucleus signaling 2)
- WAS (WASP actin nucleation promoting factor)
- TMEM63A (transmembrane protein 63A)
- RPS28 (ribosomal protein S28)
- C5 (complement C5)
- SMIM14 (small integral membrane protein 14)
- RSPH14 (radial spoke head 14 homolog)
- BMP1 (bone morphogenetic protein 1)
- NUP62CL (nucleoporin 62 C-terminal like)
- QRSL1 (glutaminyl-tRNA amidotransferase subunit QRSL1)
- TAB1 (TGF-beta activated kinase 1 (MAP3K7) binding protein 1)
- SNAPC3 (small nuclear RNA activating complex polypeptide 3)
- RHOQ (ras homolog family member Q)
- SLC4A7 (solute carrier family 4 member 7)
- HCN2 (hyperpolarization activated cyclic nucleotide gated potassium and sodium channel 2)
- DDX52 (DExD-box helicase 52)
- CNTFR (ciliary neurotrophic factor receptor)
- COL6A1 (collagen type VI alpha 1 chain)
- CUL7 (cullin 7)
- MAP2K5 (mitogen-activated protein kinase kinase 5)
- TCTN2 (tectonic family member 2)
- SOCS5 (suppressor of cytokine signaling 5)
- RPL10L (ribosomal protein L10 like)
- ATAT1 (alpha tubulin acetyltransferase 1)
- MITF (melanocyte inducing transcription factor)
- GP6 (glycoprotein VI platelet)
- MAPKAPK2 (MAPK activated protein kinase 2)
- GRB10 (growth factor receptor bound protein 10)
- GNG13 (G protein subunit gamma 13)
- SLC1A4 (solute carrier family 1 member 4)
- RPGR (retinitis pigmentosa GTPase regulator)
- NALF1 (NALCN channel auxiliary factor 1)
- APOBEC3C (apolipoprotein B mRNA editing enzyme catalytic subunit 3C)
- GTF2I (general transcription factor IIi)
- TAF9B (TATA-box binding protein associated factor 9b)
- GLS2 (glutaminase 2)
- ANKEF1 (ankyrin repeat and EF-hand domain containing 1)

Decreased expression (99):
CRYGD, ZNF665, FER, NPHP1, LYL1, S100A9, H2BC11, LRP6, ONECUT2, ADAM18, CARF, ZFHX2, DEF6, AMH, LAMA3, ZIC4, DAPP1, ZNF573, VIPR1, LZTFL1, SCARA3, FBXO22, TMEM212, ATXN2, SND1-IT1,
MXRA8, KRT83, OVOL1, TUBA4B, MYO1F, ZNF471, ZNF365, POTEKP, SCAI, IQSEC2, HIVEP3, CHRM3, CCP110, ASIC3, OSGEPL1, HSD17B14, SLN, ARID3B, CDK3, MINDY3, IMPACT, GAN, SENP2, CLCN2, ALKBH4,
TTC17, ZNF816, DCAF4, MT1HL1, TMUB2, SLC38A12, ZAP70, TDRD1, SPSB1, RAB3D, KIF13B, ADAP2, SPEG, ZNF428, TMC7, CAMK1, UPP1, CLDN15, RBFOX1, ZNF35, ATG7, GFI1, EPN1, CALCB, CDKL3,
GLB1L2, DSCAM, GLI3, LPAR3, ENTPD7, VCPIP1, RAB11FIP5, ANP32A-IT1, SNRNP40, HDAC7, KRT75, SLC1A2, PCDHB3, PCDHGA9, PRRG2, LIME1, DAGLA, PIGH, ITPKA, CCNL2, PPEF1, BST1, B3GNT4, ZNF155
